Organism: Homo sapiens
Source: Enrichr library LINCS L1000 Chem Pert
Set type: genes differentially expressed after treatment with a drug or compound
Resource: https://clue.io/

Up-regulated or higher (107):
- ADD3 (adducin 3)
- AOC1 (amine oxidase copper containing 1)
- BASP1 (brain abundant membrane attached signal protein 1)
- BAZ2B (bromodomain adjacent to zinc finger domain 2B)
- BEX1 (brain expressed X-linked 1)
- BST2 (bone marrow stromal cell antigen 2)
- BTG2 (BTG anti-proliferation factor 2)
- BZW2 (basic leucine zipper and W2 domains 2)
- C2CD5 (C2 calcium dependent domain containing 5)
- CAPG (capping actin protein, gelsolin like)
- CCNG2 (cyclin G2)
- CCPG1 (cell cycle progression 1)
- CDKN1C (cyclin dependent kinase inhibitor 1C)
- CEACAM6 (CEA cell adhesion molecule 6)
- CEBPA (CCAAT enhancer binding protein alpha)
- CES1 (carboxylesterase 1)
- CFDP1 (chromatin remodeling protein CFDP1)
- CP (ceruloplasmin)
- CST1 (cystatin SN)
- CTSA (cathepsin A)
- CYBA (cytochrome b-245 alpha chain)
- CYP4B1 (cytochrome P450 family 4 subfamily B member 1)
- DUSP10 (dual specificity phosphatase 10)
- EBI3 (Epstein-Barr virus induced 3)
- ERBB2 (erb-b2 receptor tyrosine kinase 2)
- ERBB3 (erb-b2 receptor tyrosine kinase 3)
- F13A1 (coagulation factor XIII A chain)
- FOXN3 (forkhead box N3)
- FOXO4 (forkhead box O4)
- FXYD3 (FXYD domain containing ion transport regulator 3)
- GLRX (glutaredoxin)
- GPR137B (G protein-coupled receptor 137B)
- GRN (granulin precursor)
- H2AC6 (H2A clustered histone 6)
- H2BC5 (H2B clustered histone 5)
- HERC6 (HECT and RLD domain containing E3 ubiquitin protein ligase family member 6)
- HLA-B (major histocompatibility complex, class I, B)
- HLA-E (major histocompatibility complex, class I, E)
- HLA-F (major histocompatibility complex, class I, F)
- HLA-G (major histocompatibility complex, class I, G)
- HTATIP2 (HIV-1 Tat interactive protein 2)
- IDS (iduronate 2-sulfatase)
- IFI27 (interferon alpha inducible protein 27)
- IFI44L (interferon induced protein 44 like)
- IFI6 (interferon alpha inducible protein 6)
- IRF9 (interferon regulatory factor 9)
- IRS2 (insulin receptor substrate 2)
- ISG15 (ISG15 ubiquitin like modifier)
- ITFG1 (integrin alpha FG-GAP repeat containing 1)
- KRT7 (keratin 7)
- LAMP2 (lysosome associated membrane protein 2)
- LBH (LBH regulator of Wnt signaling pathway)
- LGMN (legumain)
- LITAF (lipopolysaccharide induced TNF factor)
- LXN (latexin)
- LY75 (lymphocyte antigen 75)
- MAGED2 (MAGE family member D2)
- MEIS1 (Meis homeobox 1)
- MFAP5 (microfibril associated protein 5)
- MGST3 (microsomal glutathione S-transferase 3)
- MINDY1 (MINDY lysine 48 deubiquitinase 1)
- MVP (major vault protein)
- MXI1 (MAX interactor 1, dimerization protein)
- NAV2 (neuron navigator 2)
- NUPR1 (nuclear protein 1, transcriptional regulator)
- OAS1 (2'-5'-oligoadenylate synthetase 1)
- ORAI3 (ORAI calcium release-activated calcium modulator 3)
- P4HA2 (prolyl 4-hydroxylase subunit alpha 2)
- PBX1 (PBX homeobox 1)
- PBXIP1 (PBX homeobox interacting protein 1)
- PCMTD2 (protein-L-isoaspartate (D-aspartate) O-methyltransferase domain containing 2)
- PDCD4 (programmed cell death 4)
- PDZK1IP1 (PDZK1 interacting protein 1)
- PHGDH (phosphoglycerate dehydrogenase)
- PHYH (phytanoyl-CoA 2-hydroxylase)
- PLAAT4 (phospholipase A and acyltransferase 4)
- PLEKHA5 (pleckstrin homology domain containing A5)
- PRSS8 (serine protease 8)
- PSAP (prosaposin)
- PTN (pleiotrophin)
- RABGAP1L (RAB GTPase activating protein 1 like)
- RARRES1 (retinoic acid receptor responder 1)
- RGS1 (regulator of G protein signaling 1)
- ROBO1 (roundabout guidance receptor 1)
- SAT1 (spermidine/spermine N1-acetyltransferase 1)
- SESN1 (sestrin 1)
- SGK1 (serum/glucocorticoid regulated kinase 1)
- SH3BGRL (SH3 domain binding glutamate rich protein like)
- SLC1A1 (solute carrier family 1 member 1)
- SOX4 (SRY-box transcription factor 4)
- SRSF11 (serine and arginine rich splicing factor 11)
- SUCLG2 (succinate-CoA ligase GDP-forming subunit beta)
- SYT17 (synaptotagmin 17)
- TMEM59 (transmembrane protein 59)
- TNFSF10 (TNF superfamily member 10)
- TPP1 (tripeptidyl peptidase 1)
- TRIM22 (tripartite motif containing 22)
- TSC22D3 (TSC22 domain family member 3)
- TSPAN31 (tetraspanin 31)
- TSPAN6 (tetraspanin 6)
- TST (thiosulfate sulfurtransferase)
- TUBA1A (tubulin alpha 1a)
- TYROBP (transmembrane immune signaling adaptor TYROBP)
- WBP1L (WW domain binding protein 1 like)
- WDTC1 (WD and tetratricopeptide repeats 1)
- XIST (X inactive specific transcript)
- YPEL5 (yippee like 5)

Down-regulated or lower (95):
- HK2 (hexokinase 2)
- THBS1 (thrombospondin 1)
- AKR1C2 (aldo-keto reductase family 1 member C2)
- MCM3 (minichromosome maintenance complex component 3)
- FABP5 (fatty acid binding protein 5)
- CD34 (CD34 molecule)
- COMP (cartilage oligomeric matrix protein)
- EMP1 (epithelial membrane protein 1)
- TACC3 (transforming acidic coiled-coil containing protein 3)
- RFC2 (replication factor C subunit 2)
- FASN (fatty acid synthase)
- TYMS (thymidylate synthetase)
- POLR1G (RNA polymerase I subunit G)
- DUSP6 (dual specificity phosphatase 6)
- SLC16A7 (solute carrier family 16 member 7)
- SRM (spermidine synthase)
- RAD9A (RAD9 checkpoint clamp component A)
- LPL (lipoprotein lipase)
- BCAT1 (branched chain amino acid transaminase 1)
- COL6A1 (collagen type VI alpha 1 chain)
- SERPINE2 (serpin family E member 2)
- DKC1 (dyskerin pseudouridine synthase 1)
- SNRPB (small nuclear ribonucleoprotein polypeptides B and B1)
- CDC25A (cell division cycle 25A)
- GYG1 (glycogenin 1)
- TSPAN4 (tetraspanin 4)
- GRPEL1 (GrpE like 1, mitochondrial)
- PAICS (phosphoribosylaminoimidazole carboxylase and phosphoribosylaminoimidazolesuccinocarboxamide synthase)
- AKR1C1 (aldo-keto reductase family 1 member C1)
- FXYD5 (FXYD domain containing ion transport regulator 5)
- RAD23B (RAD23 nucleotide excision repair protein B)
- CEMIP (cell migration inducing hyaluronidase 1)
- HPRT1 (hypoxanthine phosphoribosyltransferase 1)
- PEG10 (paternally expressed 10)
- ARPP19 (cAMP regulated phosphoprotein 19)
- AUTS2 (activator of transcription and developmental regulator AUTS2)
- EFEMP1 (EGF-like fibulin extracellular matrix protein 1)
- FOSL1 (FOS like 1, AP-1 transcription factor subunit)
- SERPINB5 (serpin family B member 5)
- PHLDA1 (pleckstrin homology like domain family A member 1)
- RAB5C (RAB5C, member RAS oncogene family)
- NOP56 (NOP56 ribonucleoprotein)
- ODC1 (ornithine decarboxylase 1)
- MCM2 (minichromosome maintenance complex component 2)
- DTL (denticleless E3 ubiquitin protein ligase adapter)
- CHEK1 (checkpoint kinase 1)
- GLS (glutaminase)
- SKP2 (S-phase kinase associated protein 2)
- EIF1AX (eukaryotic translation initiation factor 1A X-linked)
- IGLL1 (immunoglobulin lambda like polypeptide 1)
- FHL1 (four and a half LIM domains 1)
- MCM4 (minichromosome maintenance complex component 4)
- CCNA2 (cyclin A2)
- PPAT (phosphoribosyl pyrophosphate amidotransferase)
- ENO1 (enolase 1)
- DKK1 (dickkopf Wnt signaling pathway inhibitor 1)
- TGFB1 (transforming growth factor beta 1)
- PCNA (proliferating cell nuclear antigen)
- ADISSP (adipose secreted signaling protein)
- MALL (mal, T cell differentiation protein like)
- RAN (RAN, member RAS oncogene family)
- PRPF4 (pre-mRNA splicing tri-snRNP complex factor PRPF4)
- RIOX2 (ribosomal oxygenase 2)
- CDC6 (cell division cycle 6)
- ALDOA (aldolase, fructose-bisphosphate A)
- PRMT1 (protein arginine methyltransferase 1)
- TRIP13 (thyroid hormone receptor interactor 13)
- TCP1 (t-complex 1)
- DONSON (DNA replication fork stabilization factor DONSON)
- RCC1 (regulator of chromosome condensation 1)
- ENG (endoglin)
- MAL (mal, T cell differentiation protein (MAL blood group))
- CTNNAL1 (catenin alpha like 1)
- GRWD1 (glutamate rich WD repeat containing 1)
- POSTN (periostin)
- RPP40 (ribonuclease P/MRP subunit p40)
- GINS2 (GINS complex subunit 2)
- SLN (sarcolipin)
- CAV1 (caveolin 1)
- ATAD2 (ATPase family AAA domain containing 2)
- TXNL4A (thioredoxin like 4A)
- MCM10 (minichromosome maintenance 10 replication initiation factor)
- ABCE1 (ATP binding cassette subfamily E member 1)
- SLBP (stem-loop histone mRNA binding protein)
- EREG (epiregulin)
- CYTL1 (cytokine like 1)
- AGPAT5 (1-acylglycerol-3-phosphate O-acyltransferase 5)
- POLE2 (DNA polymerase epsilon 2, accessory subunit)
- CCDC86 (coiled-coil domain containing 86)
- NME1 (NME/NM23 nucleoside diphosphate kinase 1)
- ITGB1BP1 (integrin subunit beta 1 binding protein 1)
- MCM6 (minichromosome maintenance complex component 6)
- PSMG1 (proteasome assembly chaperone 1)
- PNO1 (partner of NOB1 homolog)
- CENPU (centromere protein U)

Gene list: LJP009 HT29 24H-dasatinib-10
